Organism: Rattus norvegicus
Source: Enrichr library TG GATES 2020
Set type: genes differentially expressed in rat or human cells and tissues after a compound
Resource: https://toxico.nibiohn.go.jp/english/

Genes (1136):
A1cf, Aarsd1, Aass, Abat, Abca8a, Abcb1a, Abcc2, Abcc6, Abcg2, Abcg5, Abcg8, Abhd1, Abhd11, Abhd12, Abhd14b, Abhd15, Abhd16a, Abhd2, Abhd3, Abhd4, Abhd5, Abhd6, Ablim1, Ablim3, Abtb3,
Acaa2, Acaca, Acacb, Acad11, Acadl, Acadm, Acads, Acadsb, Acadvl, Acat1, Acbd4, Acbd6, Ackr4, Acmsd, Aco1, Aco2, Acot1, Acot12, Acot2, Acot3, Acot4, Acot7, Acot8, Acot9, Acox2,
Acp3, Acsf2, Acsl3, Acsm5, Adam15, Adam22, Adcy10, Adgrf5, Adgrg2, Adh1c, Adh4, Adh7, Adig, Adipor2, Adra1b, Adsl, Adss1, Adtrp, Afg1l, Agfg2, Agmat, Agmo, Agpat3, Agrn, Agtr1a,
Agxt, Aig1, Akap7, Akap8l, Akr1b7, Akr1c14, Alcam, Aldh1a1, Aldh1b1, Aldh1l1, Aldh1l2, Aldh2, Aldh3a2, Aldh5a1, Aldoa, Alg8, Alox15, Alpl, Amacr, Ang, Angptl3, Angptl4, Ankh, Anp32a, Anxa7,
Aoc1, Dao, Aopep, Ap1s2, Ap3s2, Apcs, Apeh, Apex1, Apip, Apoa4, Apoa5, Apoc2, Apoc4, Apol9a, Apom, APOO-PS, Aqp3, Aqp7, Aqp8, Aqp9, Por, Arhgap11a, Arhgap26, Arhgef19, Arhgef26, Arhgef28,
Armc9, Arpin, Arsb, Asb1, Asb5, Asgr2, Asns, Aspg, Aspm, Asrgl1, Ass1, Tat, Atf5, Atg10, Atoh8, Atosa, Atp11c, Atp2b2, Atxn7l1, Aurkb, Avpr1a, Awat1, B2m, Bambi, Bbs2,
Bcl3, Bfar, Blm, Bmf, Bmp4, Bmp8a, Bub1, C1qtnf1, C1rl, C1S1, C2cd2l, C2h3orf80, C2h4orf46, C5h1orf50, C5l1, C8a, C8b, C8h11orf65, Ca3, Ca5a, Cab39l, Cacna2d3, Cadps2, Calml4, Caprin1,
Casp12, Cav2, Cbx1, Ccar1, Ccdc62, Ccdc80, Ccdc86, Ccdc90b, Ccdc97, Ccna2, Ccnb1, Ccnb2, Ccnd1, Ccng1, Ccni, Ccnl2, Ccpg1, Cct6a, Cct8, Cd14, Cd38, Cd46, Cd53, Cd63, Cdc20,
Cdc27, Cdc50b, Cdca3, Cdca8, Cdkl2, Cdkn2c, Cds1, Ceacam1, Cebpz, Cela1, Cenpk, Cenpn, Cep15, Cep70, Ces1c, Cetn2, Cfh, Cfi, Chchd10, Chchd2, Chchd6, Chd9, Chic1, Chka, Chkb,
Chrna2, Ciao2b, Cib2, Cidea, Cited2, Cklf, Cldn14, Clec14a, Clec4a3, Clmb, Cln3, Colq, Cltb, Cmbl, Cmip, Cmss1, Cmtm8, Cnpy4, Coa5, Col1a2, Col3a1, Col5a1, Colec12, Commd6, Comtd1,
Coq10a, Coq3, Coq5, Coq7, Coro2a, Cotl1, Cox14, Cpb2, Cpq, Cpsf6, Cpt1a, Cpt1b, Cpt2, Cr1l, Crat, Creb3l3, Creg1, Crem, Crip2, Crot, Cry1, Crybg2, Cryl1, Crym, Csrp1,
Ctdsp2, Ctsc, Ctsd, Cxcl1, Cxcl12, Cxcl14, Cybb, Cyfip2, Cyp17a1, Cyp1a2, Cyp2d4, Cyp2f4, Cyp2j10, Cyp2j4, Cyp2t1, Cyp2u1, Cyp39a1, Cyp3a18, Cyp3a9, Cyp4a1, Cyp4a3, Cyp4f1, Cyp4f5, Cyp4f6, Cyp4v3,
Dab1, Dact2, Dag1, Dbi, Dctpp1, Dcxr, Ddah1, Ddhd1, Ddhd2, Ddx28, Decr1, Decr2, Dennd2d, Det1, Dgat1, Dhdds, Dhrs4, Dhrs7, Dhtkd1, Dimt1, Dio1, Dipk2a, Dlc1, Dlgap5, Dmac2l,
Dmgdh, Dnajc12, Dpp4, Dpy19l3, Dpyd, Dpys, Drc3, Dscc1, Dsg2, Dstl1, Dtx3l, Dusp1, Dusp14, Dusp6, Dut, Dynll2, Ech1, Eci1, Eci2, Ect2, Ednrb, Eef1akmt1, Ehhadh, Eif2b3, Ell2,
Elmod3, Elovl6, Emc6, Enc1, Enpp1, Enpp3, Epb41l5, Epcam, Epha3, Ephx2, Erc1, Ergic2, Ero1b, Etfb, Etfdh, Etnk1, Eva1b, Exosc4, Ext1, Extl1, F5, Fabp2, Fabp3, Fabp7, Fads1,
Fads2, Fam117a, Fam13a, FAM177A, Fam20b, Fam89a, Fasn, Fastkd2, Fbxl4, Fbxo21, Fbxo30, Fbxo33, Fchsd2, Fdps, Fdx2, Fetub, Fgf13, Fgfr2, Fgfr3, Fgfr4, Fgl1, Fitm2, Fkbp11, Flot2, Fmo1,
Fmo3, Fn3k, Foxn3, Foxp2, Fzd4, G6pc2, Gaa, Gadd45a, Gale, Gar1, Gas6, Gca, Gcdh, Gcgr, Gclc, Gde1, Gfra1, Gfra3, Ghitm, Gins1, Gins4, Glrx3, Gls2, Glt1d1, Glyat,
Gm2a, GM4961, GM50478, Gmpr2, Gna14, Gnai3, Gnat3, Gne, Gnpat, Gpcpd1, Gpd2, Gpkow, Gpr108, Gpr137b, Gpr146, Gprasp3, Gps1, Gpt2, Gpx3, Gramd2b, Grem2, Grpel1, Gsdmd, Gsn, Gsta3,
Gstp1, Gstp3, Gtf2b, Gtf3c3, Gucy1b1, Gulo, H1f10, H2ax, H6pd, Hacd1, Hacl1, Hadha, Hadhb, Hao2, Hat1, Haus4, Hdc, Hdhd3, Hdip1, Hectd1, Hes6, Hexb, Hexim1, Hhex, Hibch,
Hlcs, Hmces, Hmgcl, Hmgcs1, Hmgcs2, Hmgn2, Hnf4a, Hnrnpa1, Hnrnpu, Homer1, Hpf1, Hpgd, Hscb, Hsd11b1, Hsd11b2, Hsd17b10, Hsd17b4, Hsdl2, Hsp90ab1, Hspa4l, Hspb1, Hspd1, Hspe1, Htatip2, Htra1,
Hyal3, Hyou1, Iars2, Icam1, Icoslg, Id1, Ide, Ier2, Ier3, Iffo1, Ifitm1, Ifitm3, Ift25, Ift57, Igfals, Igfbp3, Il17ra, Il18, Il1r1, Il1rap, Il33, Il6st, Ildr2, Immt, Impa2,
Inhba, Inhbe, Insig2, Ipo11, Iqgap3, Iqsec1, Irf3, Irs3, Isoc2b, Itga1, Itih4, Jcad, Jpt1, Kdelr2, Kdr, Kgd4, Kif11, Kif18b, Kif20a, Kif20b, Kif22, Kif23, Kifc1, Klf10, Klf11,
Klkb1, Kmo, Kng2, Knstrn, Kntc1, Krcc1, Krt23, Krt87, L2hgdh, L3hypdh, Lactb2, Lama2, Lama3, Lamb1, Lamc2, Lap3, Lcat, Lcp1, Ldb1, Ldha, Cdk1, Ldhd, Lgals9, Lgmn, Limk2, Lims2,
Lipc, Lipe, Lix1l, LOC100909491, LOC100910237, LOC100911946, LOC100912167, LOC102546784, LOC102550606, LOC102554026, LOC102555928, LOC120102855, LOC134484068, LOC501038, LOC684841, Lonp2, Lpcat3, Lpl, Lrg1, Lrig1, Lrp3, Lrp5, Lrpprc, Lrrc51, Lrrfip1,
Lsp1, Ltbp1, Ltbp4, Lyrm2, Lyve1, Lyz2, Macrod2, Mad2l1, Maf1, Magee1, Man1a1, Manea, Maoa, Maob, Map2k6, Mbl1, Mcm4, Mcm6, Mcrip2, Me1, Mecr, Melk, Metap1d, Mettl16, METTL7A1,
Mfhas1, Mgat2, Mgat4b, Mgll, Mgme1, Mgp, Micall2, Mims2, Miox, Mki67, Mlycd, Mmadhc, Mmd2, Mmgt1, Mnd1, Mpc1, Mpc2, Mpeg1, Mrc1, Mrpl1, Mrpl14, Mrpl49, Mrpl51, Mrpl55, Mrps18b,
Ms4a6a, Mt2, Mterf2, Mterf4, Myc, Myo1b, Myo5b, Myrf, Naa20, Naga, Nap1l1, Nat8, Nat8f4, Nbn, Ncapg2, Nceh1, Ndufa3, Ndufaf7, Ndufc1, Ndufv3, Nectin3, Nfat5, Nfatc4, Nfe2l1, Nfia,
Nfyb, Nherf1, Nim1k, Nipal2, Nnmt, Nob1, Nol3, Notch1, Nox4, Npdc1, Nr1d1, Nr1d2, Nr3c1, Nrbp2, Nrep, Nsmce1, Nt5dc1, Nt5e, Nucb2, Nudt4, Nuf2, Nufip2, Nup205, Nusap1, Oaf,
Ociad2, Odc1, Ogdh, Olr59, Orc3, Osbpl1a, Osgepl1, Otub2, Oxsm, P2rx5, P2ry14, P2ry2, Pak1ip1, Pank1, Papss2, Parp4, Parpbp, Parvb, Pbk, Pbsn, Pbxip1, Pcdh18, Pck1, Pclaf, Pcmtd1,
Pcmtd2, Pcsk6, Pctp, Pdcd4, Pdcl3, Pde4b, Pdgfra, Pdhx, Pdk4, Pdss2, Pdxkl1, Pdzph1, Per2, Pex11a, Pex16, Pex19, Pex39, Pfkfb1, Pgam5, Pgrmc2, Pitrm1, Pkib, Pklr, Pla2g4a, Plce1,
Plcxd2, Pld4, Plek2, Plekhb1, Plin2, Plin5, Pm20d1, Pmepa1, Pmm1, Pnisr, Pnpla3, Pnpla8, Pold3, Polg, Polg2, Polr2e, Pon2, Pon3, Ppcs, Ppia, Ppm1k, Ppp1r14a, Ppp1r3b, Ppp2ca, Ppp2r1b,
Ppp2r2d, Ppp4r2, Pradc1, Praf2, Prkaa1, Prkab1, Prodh1, Prpf4b, Prrg4, Prxl2b, Prxl2c, Psma1, Psma2, Psma4, Psma5, Psma7, Psmb1, Psmb10, Psmb3, Psmb4, Psmb7, Psmb8, Psmc1, Psmc3, Psmc5,
Psmd1, Psmd13, Psmd14, Psmd2, Psmd6, Psmf1, Psmg3, Pspc1, Pter, Ptgfrn, Ptgr1, Ptgr2, Ptgr3, Ptpa, Ptprb, Ptprc, Ptprf, Ptprk, Pttg1, Purb, Pxdn, Pxmp4, Qpct, Rab14, Rab29,
Rab30, Rab40b, Rab9a, Racgap1, Rad51b, Rbbp8, Rbfa, Rbl2, Rbm39, Rbmxl1, Rbp1, Rbp2, Rbpms, Rcan1, Rcan2, Rcl1, Rdh10, Rdh5, Reep6, Rfc3, Rfc4, RGD1559600, Rgl1, Rhob, Rhof,
Rida, Rin2, Riox1, Rnase4, Rnaseh2c, Rnd2, Rnf39, Rogdi, Rpa1, Rprm, Rrm1, Rrp12, Rrs1, Rt1-ec2, RT1-S3, Rtn4, Rtn4rl1, Rtn4rl2, Rxrg, S1pr1, Sack1h, Sall1, Samm50, Sat2, Saxo4,
Saxo6, Scarb2, Scd, Sdc1, Sdc2, Sdc4, Sdf2l1, Sec24d, Sel1l, Selenbp1, Selenop, Selenow, Sema6d, Sephs2, Serpina11, Serpina3m, Serpina3n, Serpind1, Serpinf2, Setd4, Sez6, Sgcb, Sh3bgrl2, Sh3bp4, Shcbp1,
Siah1, Ska3, Slbp, Slc12a2, Slc13a4, Slc16a1, Slc16a12, Slc16a6, Slc17a2, Slc17a3, Slc17a4, Slc1a2, Slc20a2, Slc22a23, Slc22a25, Slc22a5, Slc22a8, Slc24a3, Slc25a12, Slc25a15, Slc25a20, Slc25a21, Slc25a23, Slc25a38, Slc25a42,
Slc25a48, Slc26a1, Slc27a1, Slc27a2, Slc27a5, Slc28a2, Slc2a2, Slc31a1, Slc37a4, Slc38a10, Slc38a3, Slc39a10, Slc39a4, Slc39a8, Slc41a2, Slc43a1, Slc44a4, Slc45a3, Slc46a1, Slc46a3, Slc4a4, Slc60a2a, Slc6a20b, Slc6a9, Slc7a7,
Slc9d1, Slco1a1, Slco1a4, Slco1b2, Slfn3, Slfn5, Smad7, Smarca2, Smc6, Smco4, Smoc1, Snrnp25, Snx10, Snx21, Sorbs1, Xdh, Sorl1, Spa17, Sparc, Sparcl1, Spc24, Spc25, Spg7, Spink1, Spmip11,
Sptbn1, Srd5a1, Ssx2ip, St3gal1, St6gal1, St7l, Stab1, Stac3, Stard10, Stard13, Stard3nl, Stard5, Stat3, Stbd1, Steap4, Stip1, Stk24, Sucla2, Suclg1, Sugct, Sult1c2a, SUPT3, Surf4, Sv2b, Sybu,
Sync, Syne2, Synpo, Tango2, Tatdn3, Tcerg1, Tcf19, Tcf21, Tcirg1, TCPM1, Tead1, Tef, Tefm, Ten1, Tent5c, Tex2, Tfam, Tfec, Tfrc, Tgoln2, Them4, Thg1l, Thnsl1, Thrsp, Thumpd3,
TIC1, Timcc, Timm10b, Timm17a, Timm21, Timm22, Timp2, Tjp3, Tk1, Tkfc, Tlcd4, Tle1, Tm7sf2, Tmed5, Tmed9, Tmem106b, Tmem120a, Tmem14c, Tmem163, TMEM170, Tmem176a, Tmem184c, Tmem219, Tmem37, Tmem38b,
Tmsb4x, Tnfaip2, Tnfrsf12a, Tomm5, Topbp1, Tor1aip2, Tp53rkb, Tpm2, TPRGL, Tprn, Tpst2, Trim2, Trim37, Trim59, Trmt10b, Trmt6, Tsc22d1, Tshz1, Tsku, Tspan13, Tspo, Ttc17, Ttc32, Ttc8, Tubb4b,
Tubb5, Tubb6, Tusc3, Tyk2, Tyms, Tyro3, Tysnd1, Ube2h, Ube2n, Ube2t, Ubn1, Ubxn6, Ucp2, Ucp3, Ugp2, Ugt2a1, Ugt2b, Ugt2b1, Ugt2b15, Ugt2b34l1, Urad, Uri1, Usp10, Usp14, Usp46,
Vcl, Vkorc1, Vldlr, Vnn1, Vwa8, Wdfy3, Wdr45, Wdr91, Wfdc3, Wipf1, Wipi2, Wls, Xbp1, Xk, Xpnpep2, Xrcc5, Ypel3, Zbtb44, Zdhhc2, Zfc3h1, Zfp207, Zfp260, Zfp292, Zfp36l1, Zfp36l2,
Zfp455l1, Zfp593, Zfp697, Zfp90, Zfyve26, Znrf1, Zpr1, Zwilch, Zwint

Gene set: 3d FFB
